Organism: Homo sapiens
Source: Harmonizome dataset LINCS L1000 CMAP Chemical Perturbation Consensus Signatures
Set type: small molecule perturbation
Association: gene-small molecule associations by differential expression of gene following small molecule perturbation
Measurement: gene expression by L1000 assay

Increased expression (167):
GSTO1, CTSK, MRPS33, GCFC2, LPAR1, GPN1, RPP30, BDH2, DGUOK, VRK1, TEFM, PLGRKT, TCTN3, PDE1A, GTF3C3, TRMT61B, SNAPC5, MSANTD2, DET1, NIT2, HSD17B11, NUBP1, PTER, NDUFS4, MYCBP,
NUP54, STAMBP, METTL9, CYTL1, LRRC17, GEMIN6, POLI, MRPL48, XPA, SORD, FBXL4, COMMD8, TCEAL1, RWDD3, TTC33, TFEC, GSTCD, UTP11, MED21, PPP4R2, ENTPD1, GALK2, ST20, ANAPC10, WRNIP1,
MNAT1, DCTN6, MAD2L1, RBMX2, CRTAM, AIMP1, ITGB3BP, TTC27, AGA, NUDT6, PTPRD, LINC00472, TRMT11, RHOQ, NUDT13, ATP5MG, RPS29, PIGH, DNAJC9, NUP37, INTS9, MCM9, TFPI, ATRAID, BRIX1,
PTPN22, CHAD, CDKN2AIP, TMEM258, TGIF1, ANAPC13, DIMT1, TMEM100, ECM2, SERTAD3, DYNLL1, MOSPD2, RNASEH2B, COX7C, HAT1, CYP24A1, GSAP, ZWILCH, NOC3L, GTF2H5, TXNDC15, PIK3C3, CTBS, MRPS30, DKK1,
EVI2A, SALL1, FIRRM, CYP7B1, PPIC, CHCHD3, DERA, TMEM243, APOO, RFC4, HPF1, METTL18, PDE10A, ATP7B, C1D, NABP1, CCDC59, H2AC8, ATF1, APIP, PFDN4, TRIP13, IQCH, PLXDC1, COA3,
DPY19L4, EEF1E1, PDE4D, CHMP3, METTL5, PCLAF, H2BC3, NIF3L1, FZD1, EXOSC8, POLE2, C1GALT1C1, NCK1, RBM7, TBL1Y, WIPF1, PIBF1, DIO3, PDE3A, TMEM33, PDX1, THYN1, TBC1D12, COQ7, NR1H3,
SLC24A1, YAF2, NME7, LXN, ZKSCAN8, QTMAN, S100P, NFU1, GTPBP8, UTP25, HTR2B, ZNHIT6, PTS, IFT25, RPA3, SERPINF1, TPRKB

Decreased expression (248):
PRKACA MYBL2 PNPLA6 CELSR3 GPC1 DNM2 ARHGAP33 NAPA PNPLA2 CTSD CD81 PRRC2A LMBR1L SSBP3 ARMC7 SUPT6H FADS3 SCARB1 PLPPR2 AP2M1 CLIP2 HECTD3 GIPR ACTN4 TOMM40
ATP13A2 PPP6R1 MRTFA PWWP3A TRIM28 CLPTM1 FOXH1 CALM3 PIK3R2 CDKN1A L1CAM BAK1 PLXNB3 COLGALT1 CCT3 RNF31 FDXR KCNK7 PYGB ARHGEF1 RHOG RANGAP1 DCAF15 LIMK1 MGAT1
RAB3A GNAI2 PRPF6 PAK4 SCAMP2 EEF1A2 POU5F1P3 CSK SDK2 CNOT3 MAP1S ZYX ENTPD6 TNNI3 IGSF3 MMP15 KMT2B SLC4A3 TESK1 GSTM2 PDGFB STARD3 BTNL2 UQCRC1 ATP8B3
DOHH FLNA ZC3H3 CSDC2 PPDPF NPDC1 EPO ADAP1 MICAL3 TOP6BL WDR62 NDRG4 USP5 TNK2 TLN1 ATP6V0D1 TGM5 NUDC GIPC1 LIG1 ALLC MAPK11 AP1B1 TACR2 JPT1
CDR2L CDC25B PLXNB2 UBE2O PIEZO1 PKMYT1 PRKCSH LSR SGTA CDT1 KDM5C MBOAT7 POLR2E SUGP1 ATP5F1D DMWD RBM42 GNB2 TCOF1 R3HDM4 RNPEPL1 NOP56 P4HB CDK5R1 ADISSP
BAHD1 PPP6R2 SH2D2A SLC25A1 CC2D1A SLCO3A1 CAPNS1 PPP2R1A RIMS3 SYT5 EFNA3 SIRT6 PELP1 RBCK1 TMED9 CPTP SH3GLB2 AP2S1 APLP1 TMEM214 ADGRL1 POU5F1B WNT5A SH3BP2 MAZ
ACOT7 SMG5 ABCD1 SCN3B PKN1 TUBB3 RAB3B SMCP BBC3 SUPT5H XRCC6 BSG ATAT1 DDX49 CARS1 BIK OAZ2 MAP2K2 RECQL5 ABCA7 RUNDC3A SLC16A3 ILRUN GATA4 GCDH
AAAS TUFT1 CCNA1 APH1A ECE1 HACD2 GPX4 PIN1 PLOD3 TGFB1 DAPK3 GTF2F1 MAPT PLA2G2F CEBPA SYNE2 WNT4 ADAM15 FUS DIRAS3 SLC25A22 MLEC MISP LOXL1 ILK
TTLL12 AATF GABBR2 SND1 NOC2L FOXL2 PNMA3 HNRNPUL2 SEZ6L2 ATXN7L3B SMARCD2 ARMC6 SF3B4 FKBP8 FURIN TAF10 KRI1 CNTNAP1 GRINA GFUS CRYBA4 TYK2 COL7A1 GLI3 ST6GALNAC4
MED16 TMEM59L SLC12A9 EPPK1 ATF6B ULK1 ODF1 ELK1 PRMT2IP PSAP POLD1 PML IRF3 KATNB1 CYTH2 ATP6V0C GDF3 GSTM1 PPM1G CDC34 FBXL6 TUBA3D CDK5R2

Set: BRD-K57202089
